Organism: Homo sapiens
Source: Enrichr library LINCS L1000 Chem Pert
Set type: genes differentially expressed after treatment with a drug or compound
Resource: https://clue.io/

Up-regulated or higher (89):
AASS, LOC100508797, DYNC1LI2, MTMR7, EPN2, MARS1, MAP4K5, APOE, SUZ12, BABAM2, ACOX1, NR0B1, EIF5A2, NBR1, BAP1, TASOR, HSPH1, PMM2, ARHGEF3, CCDC144A, GTPBP8, MAP2K2, GNG5, CCKBR, COLGALT2,
SDHAF3, PLS1, GFOD1, ASCL1, DDX31, BCL2L13, GGT1, TFDP2, GTF2H2B, AP2B1, IGHM, PAGR1, IPO7, PHKA1, MPC2, MAPRE3, ASGR1, DMPK, GP9, MEIS3P1, HUS1, ATXN2L, ARMC6, ASF1B, CD84,
PYY, GK, CCNI, HUNK, GNAI3, ALDH1L1, POP4, ZNF132, ACAT2, DNASE1L2, ARHGDIA, MT1G, NR0B2, KCND3, DICER1, MBTPS1, CEBPB, DCLK1, BFSP2, IL21R, B3GNT3, TMEM97, NOP14-AS1, CNPPD1, GUCY1B1,
CNOT1, MRM2, FBXO24, ZWINT, ABR, CACNA1D, GHR, DUSP7, TM9SF3, ARIH1, JMJD7, NCR3, CDH16, HEXB

Down-regulated or lower (115):
- ABHD2 (abhydrolase domain containing 2, acylglycerol lipase)
- ACTG1 (actin gamma 1)
- ACTL7B (actin like 7B)
- ACVR2A (activin A receptor type 2A)
- ADAM28 (ADAM metallopeptidase domain 28)
- ADAMTS2 (ADAM metallopeptidase with thrombospondin type 1 motif 2)
- ADGRB1 (adhesion G protein-coupled receptor B1)
- AGK (acylglycerol kinase)
- AIF1 (allograft inflammatory factor 1)
- ALDH7A1 (aldehyde dehydrogenase 7 family member A1)
- ALX3 (ALX homeobox 3)
- AMZ2 (archaelysin family metallopeptidase 2)
- ANK3 (ankyrin 3)
- ANKRD1 (ankyrin repeat domain 1)
- AP3S2 (adaptor related protein complex 3 subunit sigma 2)
- APOC1 (apolipoprotein C1)
- ARFIP2 (ARF interacting protein 2)
- ASMTL (acetylserotonin O-methyltransferase like)
- ASPN (asporin)
- ATG3 (autophagy related 3)
- ATP2B1 (ATPase plasma membrane Ca2+ transporting 1)
- ATP2C1 (ATPase secretory pathway Ca2+ transporting 1)
- ATP5MJ (ATP synthase membrane subunit j)
- ATXN7L1 (ataxin 7 like 1)
- BABAM1 (BRISC and BRCA1 A complex member 1)
- BAHD1 (bromo adjacent homology domain containing 1)
- BCR (BCR activator of RhoGEF and GTPase)
- BLCAP (BLCAP apoptosis inducing factor)
- BUB1B (BUB1 mitotic checkpoint serine/threonine kinase B)
- C2 (complement C2)
- CACNB1 (calcium voltage-gated channel auxiliary subunit beta 1)
- CACNG4 (calcium voltage-gated channel auxiliary subunit gamma 4)
- CACNG5 (calcium voltage-gated channel auxiliary subunit gamma 5)
- CALB2 (calbindin 2)
- CALM1 (calmodulin 1)
- CALML4 (calmodulin like 4)
- CALML5 (calmodulin like 5)
- CAPRIN1 (cell cycle associated protein 1)
- CARMIL1 (capping protein regulator and myosin 1 linker 1)
- CENPE (centromere protein E)
- CEP85 (centrosomal protein 85)
- CFLAR (CASP8 and FADD like apoptosis regulator)
- CHN2 (chimerin 2)
- CIAPIN1 (cytokine induced apoptosis inhibitor 1)
- CIB2 (calcium and integrin binding family member 2)
- COL11A2 (collagen type XI alpha 2 chain)
- COL1A1 (collagen type I alpha 1 chain)
- COQ8A (coenzyme Q8A)
- CPNE1 (copine 1)
- CREM (cAMP responsive element modulator)
- CSPG5 (chondroitin sulfate proteoglycan 5)
- CTNNA1 (catenin alpha 1)
- CUL9 (cullin 9)
- CX3CR1 (C-X3-C motif chemokine receptor 1)
- CYP2A6 (cytochrome P450 family 2 subfamily A member 6)
- DKC1 (dyskerin pseudouridine synthase 1)
- DPP6 (dipeptidyl peptidase like 6)
- DUX1 (double homeobox 1)
- EGR1 (early growth response 1)
- EHD3 (EH domain containing 3)
- ELP5 (elongator acetyltransferase complex subunit 5)
- EPB41L2 (erythrocyte membrane protein band 4.1 like 2)
- EPS8L2 (EPS8 signaling adaptor L2)
- ESR1 (estrogen receptor 1)
- ETFB (electron transfer flavoprotein subunit beta)
- EXOSC4 (exosome component 4)
- FAM149B1 (family with sequence similarity 149 member B1)
- FAM153A (family with sequence similarity 153 member A)
- FBLN5 (fibulin 5)
- FGFR2 (fibroblast growth factor receptor 2)
- FOLR3 (folate receptor gamma)
- FOXD2 (forkhead box D2)
- FRMPD4 (FERM and PDZ domain containing 4)
- G3BP1 (G3BP stress granule assembly factor 1)
- GART (phosphoribosylglycinamide formyltransferase, phosphoribosylglycinamide synthetase, phosphoribosylaminoimidazole synthetase)
- GATA2 (GATA binding protein 2)
- GBE1 (1,4-alpha-glucan branching enzyme 1)
- GFRA2 (GDNF family receptor alpha 2)
- GNG11 (G protein subunit gamma 11)
- GPX1 (glutathione peroxidase 1)
- HSPB1 (heat shock protein family B (small) member 1)
- HTR3A (5-hydroxytryptamine receptor 3A)
- IFNA2 (interferon alpha 2)
- IL4R (interleukin 4 receptor)
- IREB2 (iron responsive element binding protein 2)
- KAT7 (lysine acetyltransferase 7)
- KIF18B (kinesin family member 18B)
- LAMP5 (lysosome associated membrane protein 5)
- LHFPL6 (LHFPL tetraspan subfamily member 6)
- LPGAT1 (lysophosphatidylglycerol acyltransferase 1)
- LRP10 (LDL receptor related protein 10)
- MSH6 (mutS homolog 6)
- MYO10 (myosin X)
- NELFB (negative elongation factor complex member B)
- NOP14-AS1 (NOP14 antisense RNA 1)
- NOS3 (nitric oxide synthase 3)
- NPC1 (NPC intracellular cholesterol transporter 1)
- NPRL2 (NPR2 like, GATOR1 complex subunit)
- NRAS (NRAS proto-oncogene, GTPase)
- NUP62 (nucleoporin 62)
- PHKG2 (phosphorylase kinase catalytic subunit gamma 2)
- PIK3R3 (phosphoinositide-3-kinase regulatory subunit 3)
- PRDX6 (peroxiredoxin 6)
- PRKAR1A (protein kinase cAMP-dependent type I regulatory subunit alpha)
- PRKAR1B (protein kinase cAMP-dependent type I regulatory subunit beta)
- PRKY (protein kinase Y-linked (pseudogene))
- PSMD10 (proteasome 26S subunit, non-ATPase 10)
- PTPRO (protein tyrosine phosphatase receptor type O)
- R3HDM4 (R3H domain containing 4)
- SMNDC1 (survival motor neuron domain containing 1)
- SPAG7 (sperm associated antigen 7)
- STX4 (syntaxin 4)
- TSPAN4 (tetraspanin 4)
- VAT1 (vesicle amine transport 1)
- YKT6 (YKT6 vesicular SNARE protein)

Gene list: CPC006 HT29 24H-BRD-A36630025-0.35
